Set: CPC015 MCF7 6H-prothionamide-10.0
Species: Homo sapiens
Database: Enrichr library LINCS L1000 Chem Pert
Set type: genes differentially expressed after treatment with a drug or compound
Resource: https://clue.io/

Up-regulated or higher (14):
- ATP8A1 (ATPase phospholipid transporting 8A1)
- ADRA1A (adrenoceptor alpha 1A)
- AK2 (adenylate kinase 2)
- ALPK1 (alpha kinase 1)
- HNRNPH2 (heterogeneous nuclear ribonucleoprotein H2)
- ICMT (isoprenylcysteine carboxyl methyltransferase)
- IL16 (interleukin 16)
- CCL5 (C-C motif chemokine ligand 5)
- AKR1C1 (aldo-keto reductase family 1 member C1)
- DOCK2 (dedicator of cytokinesis 2)
- CASP1 (caspase 1)
- CCND2 (cyclin D2)
- FUT9 (fucosyltransferase 9)
- EHMT1 (euchromatic histone lysine methyltransferase 1)

Down-regulated or lower (6):
- CEP85 (centrosomal protein 85)
- FAM53B (family with sequence similarity 53 member B)
- ITGB4 (integrin subunit beta 4)
- NPM1 (nucleophosmin 1)
- OGT (O-linked N-acetylglucosamine (GlcNAc) transferase)
- PUS7L (pseudouridine synthase 7 like)
